Organism: Mus musculus
Source: Enrichr library RNAseq Automatic GEO Signatures Mouse
Set type: genes differentially expressed between conditions of a GEO RNA-seq study

Up-regulated or higher (250):
1810024B03Rik 9330159F19Rik 9930111J21Rik1 Abca1 Abcd2 Abi3bp AC245272.1 Acaca Acer2 Acly Acp5 Adh1 Adm Aff3 Agmo Ahsg Aif1 Aldh1l1 Alpk1 Amigo2 Amy1 Angptl8 Ankrd13d Ankrd16 Ankrd35
Anpep Aoc2 Aoc3 Aox3 Arhgap27 Arhgef28 Arpp21 Arrdc2 Art4 Arxes2 Asf1b Tat Aurka BB114814 BC022687 BC028528 Bid Bnip3 C130074G19Rik C1qtnf12 Ca13 Ccdc61 Ccr2 Cd300ld5 Cd46
Cd74 Cdc45 Cdk1 Cdk8 Cep128 Cib2 Cldn11 Clec14a Clec18a Clec1a Clec7a Clec9a Clip3 Clmb Col18a1 Csrp1 Csrp2 Ctla2a Cxcl9 Cpn1 Cyp1b1 Cyp2d22 Cytl1 D630003M21Rik Dclre1b
Ddit4 Dmkn Dnajb6-ps Dnajc17 Dph5 Drp2 Dusp4 Ecm2 Lbp Elovl6 Enpp2 Enpp6 Ephb6 Erich1 Exph5 Eya1 F3 Fads2 Fam117b Fasn Fgfr2 Flt3l Fmo1 Fn1 Folh1
Foxc1 Frzb Fyb1 Gal3st2b Galnt15 Gem Gimap3 Gli2 Gm10288 Gm12250 Gm14322 Gm14419 Gm15626 GM17615 Gm20878 Gm21988 GM42742 Gm5796 Gnb1l Gpr35 Gria4 Gsg1l Gsto2 H2-Aa H2-Ab1
H2-Q10 Hadh Heph Hif3a Higd1b Hrct1 Hsd11b1 Hspa1b Icam1 Ifi30 Ifi44 Igfbp5 Ikzf4 Il2ra Ints6l Irx3 Itih3 Kcnj14 Kcnt2 Knl1 Layn Ldb2 Lep Lepr Lgals3
Lgals7 Lipa Lrrc71 Lyve1 Mcm7 Mef2b Mgp Mlana Mpeg1 Mrap Mtcp1 Myoc Myrip Naip6 Nat8l Ndn Net1 Nfkbia Nphp4 Nsdhl Ociad2 Olfml3 Pamr1 Papln Parvg
Pax9 Pcyox1l Pde10a Pde9a Penk Pfkfb3 Pim3 Plekha4 Polr1c Ppp1ccb Pkd2 Prr15l Prr5l Ptgds Ptger4 Ptov1 Pum3 Rab13 Rab19 Rab43 Rab8b Rcn3 Rgcc Rnf125 Rnf152
RP24-77E13.4 Rsad2 Rsph9 Rwdd3 Scd1 Scube1 Sema6b Serf1 Serpina3n Shisa3 Slc16a2 Slc1a5 Slc68a1 Smad6 Smim24 Smoc1 Spin4 Ssc5d Ssu2 Stc2 Stk32b Susd5 Taf1b Taf9 Tap1
Tbc1d10a Tbc1d30 Thrsp Tifa Tkt Tlr13 Tmem164 Tmem268 Tmtc4 Trp53inp1 Trpc2 Trpm3 Tsc22d3 Tvp23a Txnl4b Vcam1 Veph1 Vmn1r-ps128 Vsig4 Wasf3 Wscd2 Zfp111 Zfp296 Zfp697 Zscan22

Down-regulated or lower (249):
1700066M21Rik, 3830403N18Rik, Abra, AC182748.3, Adamts19, Adamts8, Adgrg3, Ahcyl, Ahr, Alyref2, Ankrd23, Ankrd33b, Ano5, Anxa11, Aqp4, Arl4c, Armcx4, Atad1, Atf3, Atg4a, Atp1b1, Atp2a1, Atp2b2, Atrip, B3galnt2,
Bach2, Bag2, Bbx, BC024978, Caap1, Camk1g, Casc3, Casq2, Cavin4, Ccdc86, Ccl2, Ccn2, Cd209a, Cd209f, Cd300ld3, Cdc14a, Cdcp1, Cdk15, Celsr1, Cfl2, Ckap4, Clec10a, Clic5, Cpe, Cry1,
Ctsc, Cxadr, D630044L22Rik, Dagla, Dcph1, Ddit4l, Dis3l2, Dnajb3, Dnajb5, Dpagt1, Dusp18, Dusp5, E2f3, Eef1e1, Erbb3, Esrrb, Etv5, F11r, Fam217a, Fam78a, Fam98a, Fancb, Fgf11, Fitm2, Flnc,
Frmd5, Frmpd1, Fuca2, Gabpb1, Gata4, Get1, Gfpt1, Glcci1, Glce, Gm10171, Gm12191, Gm12854, Gm14288, Gm14418, Gm17538, GM20388, Gm3002, Gm37102, Gm45140, Gm5559, Gm7278, Gm8113, Gnao1, Golt1b, Gpr157,
Gprc5c, Gtf3c3, H2bc13, Hcn1, Hmcn2, Hspb6, Icmt, Ier5, Inka2, Inpp4b, Itgb6, Jmjd4, Kcna4, Kcnc3, Kifc3, Klhl21, Klhl41, Kpna2, Kpna2-ps, Larp1b, Lbh, Lclat1, Ldb3, Lin7c, Lrrc40,
Map10, Mapk10, Mapkapk2, Mas1, Masp1, Mfge8, Mgat5, Mgl2, Mitf, Mmachc, Mn1, Mon1a, Mrc1, Mtmr4, Nacad, Naf1, Ncbp3, Nip7, Nol10, Nol11, Npy1r, Nrm, Nt5dc3, Nuak1, Nudcd1,
Oas2, Oaz2-ps, Odc1, P2ry1, Pagr1a, Pcdh17, Pcdh19, Pcdh20, Pdlim5, Pdss1, Peg10, Phlda1, Pkdrej, Pla2g2d, Pla2r1, Plcl1, Plekhb2, Plxna1, Popdc2, Popdc3, Ppm1e, Ppp1r36dn, Ppp1r3c, Ppp4r4, Prkar1b,
Prss23, Ptp4a2, Ptpn3, Pvr, Rab11fip5, Rap1a, Rapgef6, Rcan3, Rdh13, Rel, Rerg, Rfx1, Rfx2, Rhbdl3, Rnf225, RP23-74O12.6, Rrp12, Rtca, Rtl6, Scn4a, Scn4b, Sco2, Sec24a, Serinc2, Sez6l,
Sh3gl2, Siah2, Siglech, Slc12a7, Slc16a1, Slc24a2, Slc24a5, Slc25a36, Slc31a1, Slc35g1, Slc37a1, Slc38a2, Slc39a14, Slc60a2c, Slc66a2, Slc7a1, Slc7a6, Slc8a3, Smg7, Smyd1, Snx30, Sorbs2, Spsb4, Srl, Styxl2,
Sypl2, Tars1, Tfb1m, Tgfb2, Tmem117, Tmprss6, Tox3, Trabd2b, Trim55, Ttc39b, Ttll4, Ubqln4, Vps37b, Vwa7, Xirp1, Xlr, Zfp341, Zfp410, Zfp442, Zfp507, Zfp641, Zfp719, Zmat3, Zscan18

Gene list: Atrial Pitx2 Bmp10 Fibrillation GSE152181 1
Study: GSE152181
